# AE-61-UO01_0.01uM

Organism: Homo sapiens
Source: Harmonizome dataset NIBR DRUG-seq U2OS MoA Box Gene Expression Profiles
Set type: drug perturbation
Association: gene-drug perturbation associations by differential expression of gene following drug perturbation
Measurement: gene expression by RNA-seq

Dose=0.01uM, BOC-piperidinyl glycine derivative, 9, MMP-13 (Collagenase 3) Inhibitors targeting MMP13 (Novartis, 44143582)

Increased expression (32):
PPDPF CDC20 LGALS1 GAPDH RHOG PHPT1 PFN1 RPS5 ATOX1 CST3 FES SNRPB HSD17B10 RPL18A FIBCD1 MRPL17 N4BP2L1 VTA1 MPG PSMD12 SSNA1 EIF5AL1 NOP10 UBC M6PR
TUBB4B TRMT112 BLVRB NDUFA11 TRIM56 SF3B6 TUFM

Decreased expression (41):
- TWNK (twinkle mtDNA helicase)
- RHBDF2 (rhomboid 5 homolog 2)
- CDC25A (cell division cycle 25A)
- SRSF2 (serine and arginine rich splicing factor 2)
- STAM (signal transducing adaptor molecule)
- RHOA (ras homolog family member A)
- ERLIN2 (ER lipid raft associated 2)
- TUBB6 (tubulin beta 6 class V)
- PML (PML nuclear body scaffold)
- TFRC (transferrin receptor)
- CALD1 (caldesmon 1)
- MIMS1 (mitochondrial inner membrane structural 1)
- SLC25A12 (solute carrier family 25 member 12)
- VPS26B (VPS26 retromer complex component B)
- NUDT13 (nudix hydrolase 13)
- MAGEA11 (MAGE family member A11)
- TYW2 (tRNA wybutosine-synthesizing protein 2)
- MRM3 (mitochondrial rRNA methyltransferase 3)
- RCL1 (RNA terminal phosphate cyclase like 1)
- OXSM (3-oxoacyl-ACP synthase, mitochondrial)
- MAGEH1 (MAGE family member H1)
- TMPO (thymopoietin)
- LRP12 (LDL receptor related protein 12)
- EIF4ENIF1 (eukaryotic translation initiation factor 4E nuclear import factor 1)
- KCNH8 (potassium voltage-gated channel subfamily H member 8)
- ORC6 (origin recognition complex subunit 6)
- APPBP2 (amyloid beta precursor protein binding protein 2)
- SUMO4 (small ubiquitin like modifier 4)
- ITGAV (integrin subunit alpha V)
- CLPTM1L (CLPTM1 like)
- NUDT16L1 (nudix hydrolase 16 like 1)
- THUMPD3 (THUMP domain 3 tRNA guanosine methyltransferase)
- OSBPL9 (oxysterol binding protein like 9)
- GDF11 (growth differentiation factor 11)
- CASK (calcium/calmodulin dependent serine protein kinase)
- MXD1 (MAX dimerization protein 1)
- PNMA1 (PNMA family member 1)
- CTNS (cystinosin, lysosomal cystine transporter)
- TRNT1 (tRNA nucleotidyl transferase 1)
- PIM3 (Pim-3 proto-oncogene, serine/threonine kinase)
- SGK3 (serum/glucocorticoid regulated kinase family member 3)

Link: https://pubchem.ncbi.nlm.nih.gov/compound/44143582
